# Pimitespib_HS-578T

Organism: Homo sapiens
Source: Harmonizome dataset Tahoe Therapeutics Tahoe 100M Perturbation Atlas
Set type: drug perturbation
Association: gene-drug perturbation associations by differential expression of gene following drug perturbation
Measurement: gene expression by RNA-seq

Pimitespib perturbation in HS-578T cell line (Tahoe Therapeutics)

Increased expression (100):
COL6A3, FN1, MYH9, COL1A1, EXT1, ADAMTS6, VCAN, HMGA2, ATP13A3, SPARC, DPYD, NKAIN3, ASPH, VEGFC, ANTXR2, PGK1, ITGA2, DCBLD2, GRB10, KLF7, MAP1B, DST, SEMA5A, PTK2, VPS13B,
ZFPM2, CALD1, CALU, HMCN1, MAP4K4, MACF1, NAV3, PIEZO2, UBR5, PPP1R15A, FBN1, PPFIBP1, TFPI, ZEB1, COL4A1, RASA2, ENO2, PLEC, TPR, NFE2L1, APP, RICTOR, ITGB1, PRELID2, ZC3HAV1,
BRWD1, SIPA1L3, SULF1, BIRC6, ZFAND3, EGR1, ACTR3, SBF2, RIGI, FLNB, CNTN5, ITGA5, ARHGAP29, EVI5, IFIT2, WSB1, ADAMTS12, RERE, RFX8, ARF4, FRMD4A, EHBP1, HNRNPA2B1, PKIA, RBFOX2,
COG5, SUPT3H, LDHA, PDLIM5, LAMC1, TOP2B, MBOAT2, LIMA1, TSPAN5, FNBP1L, LPP, COL7A1, SPOCK1, GNAI3, GJA1, EBF1, STAT1, UTRN, TNPO1, SPAG9, NR3C1, DOCK5, MSN, KDM4C, KMT2C

Decreased expression (100):
- HSPA5 (heat shock protein family A (Hsp70) member 5)
- VIM (vimentin)
- HSP90B1 (heat shock protein 90 beta family member 1)
- CADM1 (cell adhesion molecule 1)
- TIMP3 (TIMP metallopeptidase inhibitor 3)
- IGFBP3 (insulin like growth factor binding protein 3)
- NDRG1 (N-myc downstream regulated 1)
- TMSB10 (thymosin beta 10)
- CXCL8 (C-X-C motif chemokine ligand 8)
- FTL (ferritin light chain)
- CD44 (CD44 molecule (IN blood group))
- GAPDH (glyceraldehyde-3-phosphate dehydrogenase)
- IER3 (immediate early response 3)
- FTH1 (ferritin heavy chain 1)
- MARCKS (myristoylated alanine rich protein kinase C substrate)
- RPS8 (ribosomal protein S8)
- ACTG1 (actin gamma 1)
- F3 (coagulation factor III, tissue factor)
- UBC (ubiquitin C)
- LIMS1 (LIM zinc finger domain containing 1)
- HSP90AA1 (heat shock protein 90 alpha family class A member 1)
- VEGFA (vascular endothelial growth factor A)
- SLC39A14 (solute carrier family 39 member 14)
- SQSTM1 (sequestosome 1)
- IL6 (interleukin 6)
- ZSWIM6 (zinc finger SWIM-type containing 6)
- ARL4C (ARF like GTPase 4C)
- RPS6 (ribosomal protein S6)
- ZBTB20 (zinc finger and BTB domain containing 20)
- MT1X (metallothionein 1X)
- MT2A (metallothionein 2A)
- GBE1 (1,4-alpha-glucan branching enzyme 1)
- TRIO (trio Rho guanine nucleotide exchange factor)
- MTDH (metadherin)
- HILPDA (hypoxia inducible lipid droplet associated)
- RND3 (Rho family GTPase 3)
- PNRC1 (proline rich nuclear receptor coactivator 1)
- HM13 (histocompatibility minor 13)
- GOLGB1 (golgin B1)
- RPLP1 (ribosomal protein lateral stalk subunit P1)
- CYB5R3 (cytochrome b5 reductase 3)
- CDH13 (cadherin 13)
- INHBA (inhibin subunit beta A)
- RPL34 (ribosomal protein L34)
- FGFR1 (fibroblast growth factor receptor 1)
- LOC112694756 (uncharaterized LOC112694756)
- MMP3 (matrix metallopeptidase 3)
- LMNA (lamin A/C)
- S100A9 (S100 calcium binding protein A9)
- ANKRD12 (ankyrin repeat domain 12)
- KCNMA1 (potassium calcium-activated channel subfamily M alpha 1)
- RPS2 (ribosomal protein S2)
- ST3GAL1 (ST3 beta-galactoside alpha-2,3-sialyltransferase 1)
- JARID2 (jumonji and AT-rich interaction domain containing 2)
- ERRFI1 (ERBB receptor feedback inhibitor 1)
- RAP1B (RAP1B, member of RAS oncogene family)
- TAX1BP1 (Tax1 binding protein 1)
- HSPD1 (heat shock protein family D (Hsp60) member 1)
- TGFBI (transforming growth factor beta induced)
- EGFR (epidermal growth factor receptor)
- SDC2 (syndecan 2)
- LRRFIP1 (LRR binding FLII interacting protein 1)
- FBXO32 (F-box protein 32)
- COL6A1 (collagen type VI alpha 1 chain)
- PTMA (prothymosin alpha)
- SEC22A (SEC22 homolog A, vesicle trafficking protein)
- RACK1 (receptor for activated C kinase 1)
- RABGEF1 (RAB guanine nucleotide exchange factor 1)
- RPL32 (ribosomal protein L32)
- MAP4 (microtubule associated protein 4)
- RPL12 (ribosomal protein L12)
- AKR1B1 (aldo-keto reductase family 1 member B)
- RPL30 (ribosomal protein L30)
- EIF1 (eukaryotic translation initiation factor 1)
- RPL28 (ribosomal protein L28)
- RPS14 (ribosomal protein S14)
- RPL19 (ribosomal protein L19)
- HIP1 (huntingtin interacting protein 1)
- PABPC1 (poly(A) binding protein cytoplasmic 1)
- MYO9B (myosin IXB)
- RPS16 (ribosomal protein S16)
- EIF2S2 (eukaryotic translation initiation factor 2 subunit beta)
- CSF1 (colony stimulating factor 1)
- PSMA7 (proteasome 20S subunit alpha 7)
- BACE2 (beta-secretase 2)
- LGALS1 (galectin 1)
- PPP3CC (protein phosphatase 3 catalytic subunit gamma)
- DPYSL2 (dihydropyrimidinase like 2)
- SEC61G (SEC61 translocon subunit gamma)
- HMGB1 (high mobility group box 1)
- RPL8 (ribosomal protein L8)
- ALCAM (activated leukocyte cell adhesion molecule)
- MYADM (myeloid associated differentiation marker)
- SEPTIN7 (septin 7)
- ZFR (zinc finger RNA binding protein)
- CMIP (c-Maf inducing protein)
- S100A6 (S100 calcium binding protein A6)
- SRRM2 (serine/arginine repetitive matrix 2)
- MXI1 (MAX interactor 1, dimerization protein)
- LMAN1 (lectin, mannose binding 1)
